Organism: Homo sapiens
Source: Harmonizome dataset DeepCoverMOA Drug Mechanisms of Action
Set type: drug perturbation
Association: gene-small molecule associations by differential expression of gene following small molecule perturbation
Measurement: protein expression by mass spectrometry

High expression (100):
PCBD1, COL6A3, SPRTN, GGT1, NR1D2, DMD, HMCES, HSBP1, RNF185, MIEN1, DEPDC1, GAS6, FBXW4, RPS26, SGSH, FHIP1A, DOHH, TANK, CLTA, CHCHD4, ADAM11, GALNT14, ZNF672, CCDC91, RPE,
ABTB3, DNAJC22, TCEA3, NIPA2, RPS6KB2, FKBPL, DNAL4, MIS12, OGFRL1, CAMKK1, G2E3, RGL2, SAMD12, PCLO, EXPH5, POLR2J, PHACTR2, NKAPD1, TRHDE, SLC35F6, COX5A, BCL2L12, ITPR1, SLC9D1, ISOC2,
DENND4A, FBXO46, XTBD1, MCFD2, TSEN15, MITD1, MAN2C1, COX11, POLE4, MACC1, ADCY10, ACD, METTL26, CDC42EP3, CBLC, TTC3, AIRIM, NENF, SQSTM1, SYNE4, GGCX, DONSON, PDCD2L, SOX4, GRHL1,
CCNA1, GRIPAP1, LRRIQ1, H1-3, SPHK2, SNAP91, KDM5A, SUCO, NFYB, VMA21, HIF1A, CAB39L, E2F8, RAD52, LINS1, CBX7, TYRO3, E2F4, KDM4C, F3, ENO1, DAP, CLTB, CNTROB, COQ7

Low expression (98):
- SAXO6 (stabilizer of axonemal microtubules 6)
- AZGP1 (alpha-2-glycoprotein 1, zinc-binding)
- INO80D (INO80 complex subunit D)
- PRSS23 (serine protease 23)
- ARSD (arylsulfatase D)
- OSMR (oncostatin M receptor)
- MINDY2 (MINDY lysine 48 deubiquitinase 2)
- ICAM5 (intercellular adhesion molecule 5)
- ATG4C (autophagy related 4C cysteine peptidase)
- CREBZF (CREB/ATF bZIP transcription factor)
- PACRGL (parkin coregulated like)
- TSC22D2 (TSC22 domain family member 2)
- NAP1L1 (nucleosome assembly protein 1 like 1)
- IFT140 (intraflagellar transport 140)
- TEX15 (testis expressed 15, meiosis and synapsis associated)
- CCAR2 (cell cycle and apoptosis regulator 2)
- OPA3 (outer mitochondrial membrane lipid metabolism regulator OPA3)
- HLA-F (major histocompatibility complex, class I, F)
- RGPD8 (RANBP2 like and GRIP domain containing 8)
- MTFR1L (mitochondrial fission regulator 1 like)
- PRKAB2 (protein kinase AMP-activated non-catalytic subunit beta 2)
- CASKIN1 (CASK interacting protein 1)
- PML (PML nuclear body scaffold)
- ZNF275 (zinc finger protein 275)
- MIGA2 (mitoguardin 2)
- GMIP (GEM interacting protein)
- BDNF (brain derived neurotrophic factor)
- ZNF525 (zinc finger protein 525)
- ITGA7 (integrin subunit alpha 7)
- MIB2 (MIB E3 ubiquitin protein ligase 2)
- ZNF431 (zinc finger protein 431)
- KLHL24 (kelch like family member 24)
- BRD8 (bromodomain containing 8)
- PPARD (peroxisome proliferator activated receptor delta)
- MAST4 (microtubule associated serine/threonine kinase family member 4)
- NDFIP2 (Nedd4 family interacting protein 2)
- ERC2 (ELKS/RAB6-interacting/CAST family member 2)
- RAB37 (RAB37, member RAS oncogene family)
- PSD3 (pleckstrin and Sec7 domain containing 3)
- MRC2 (mannose receptor C-type 2)
- GLI2 (GLI family zinc finger 2)
- LARP6 (La ribonucleoprotein 6, translational regulator)
- MNT (MAX network transcriptional repressor)
- PPP1R35 (protein phosphatase 1 regulatory subunit 35)
- ARSK (arylsulfatase family member K)
- KIAA0930 (KIAA0930)
- TSPAN3 (tetraspanin 3)
- TMEM38B (transmembrane protein 38B)
- ANKRD36C (ankyrin repeat domain 36C)
- SPTBN5 (spectrin beta, non-erythrocytic 5)
- MCM9 (minichromosome maintenance 9 homologous recombination repair factor)
- GCH1 (GTP cyclohydrolase 1)
- SIGIRR (single Ig and TIR domain containing)
- SNX15 (sorting nexin 15)
- TNFRSF10B (TNF receptor superfamily member 10b)
- RBPJL (recombination signal binding protein for immunoglobulin kappa J region like)
- SIMC1 (SUMO interacting motifs containing 1)
- TDG (thymine DNA glycosylase)
- SGK3 (serum/glucocorticoid regulated kinase family member 3)
- BBS2 (Bardet-Biedl syndrome 2)
- JRKL (JRK like)
- SERPINE1 (serpin family E member 1)
- TTC13 (tetratricopeptide repeat domain 13)
- CRIP2 (cysteine rich protein 2)
- CACNB3 (calcium voltage-gated channel auxiliary subunit beta 3)
- PPP2R3A (protein phosphatase 2 regulatory subunit B''alpha)
- USP53 (ubiquitin specific peptidase 53)
- FAT4 (FAT atypical cadherin 4)
- FRMD6 (FERM domain containing 6)
- PBLD (phenazine biosynthesis like protein domain containing)
- SPRED2 (sprouty related EVH1 domain containing 2)
- MYH3 (myosin heavy chain 3)
- LINGO1 (leucine rich repeat and Ig domain containing 1)
- ARHGEF10L (Rho guanine nucleotide exchange factor 10 like)
- FGF2 (fibroblast growth factor 2)
- DGKE (diacylglycerol kinase epsilon)
- UHMK1 (U2AF homology motif kinase 1)
- TRIAP1 (TP53 regulated inhibitor of apoptosis 1)
- KCTD17 (potassium channel tetramerization domain containing 17)
- SYBU (syntabulin)
- SP110 (SP110 nuclear body protein)
- GMCL2 (germ cell-less 2, spermatogenesis associated)
- FBXO33 (F-box protein 33)
- GID8 (GID complex subunit 8 homolog)
- ZGRF1 (zinc finger GRF-type containing 1)
- ADGRL1 (adhesion G protein-coupled receptor L1)
- TMLHE (trimethyllysine hydroxylase, epsilon)
- RBKS (ribokinase)
- KLC1 (kinesin light chain 1)
- ZNF771 (zinc finger protein 771)
- LMF1 (lipase maturation factor 1)
- ZNF195 (zinc finger protein 195)
- CBX6 (chromobox 6)
- VWA1 (von Willebrand factor A domain containing 1)
- SET (SET nuclear proto-oncogene)
- ENC1 (ectodermal-neural cortex 1)
- DEPDC5 (DEP domain containing 5, GATOR1 subcomplex subunit)
- FBXL6 (F-box and leucine rich repeat protein 6)

Gene list: Dicumarol
Link: https://pubchem.ncbi.nlm.nih.gov/compound/54676038
